Set: CRCGN010_HEPG2_24H:I22
Species: Homo sapiens
Database: Harmonizome dataset Carcinogenome Chemical Perturbation Carcinogenicity Signatures
Description: ciprofibrate 2.67 um perturbation at 24 h in HEPG2 (Carcinogenome)
Set type: small molecule perturbation
Association: gene-small molecule perturbation associations by differential expression of gene following small molecule perturbation
Measurement: gene expression by L1000 assay

Increased expression (49):
- PRR15L (proline rich 15 like)
- MAP7 (microtubule associated protein 7)
- UBQLN2 (ubiquilin 2)
- CHN1 (chimerin 1)
- AMDHD2 (amidohydrolase domain containing 2)
- IKBKE (inhibitor of nuclear factor kappa B kinase subunit epsilon)
- NFATC4 (nuclear factor of activated T cells 4)
- BACE2 (beta-secretase 2)
- PPARG (peroxisome proliferator activated receptor gamma)
- LYN (LYN proto-oncogene, Src family tyrosine kinase)
- HERC6 (HECT and RLD domain containing E3 ubiquitin protein ligase family member 6)
- EPN2 (epsin 2)
- HLA-DMA (major histocompatibility complex, class II, DM alpha)
- DYNLT3 (dynein light chain Tctex-type 3)
- RRAGA (Ras related GTP binding A)
- PFKL (phosphofructokinase, liver type)
- GPATCH8 (G-patch domain containing 8)
- DYNC1LI2 (dynein cytoplasmic 1 light intermediate chain 2)
- DCUN1D4 (defective in cullin neddylation 1 domain containing 4)
- TIAM1 (TIAM Rac1 associated GEF 1)
- GPER1 (G protein-coupled estrogen receptor 1)
- PWP2 (PWP2 small subunit processome component)
- SFTPB (surfactant protein B)
- DIPK1A (divergent protein kinase domain 1A)
- PRKCH (protein kinase C eta)
- PMM2 (phosphomannomutase 2)
- GATA2 (GATA binding protein 2)
- HLA-DRA (major histocompatibility complex, class II, DR alpha)
- BPHL (biphenyl hydrolase like)
- RXYLT1 (ribitol xylosyltransferase 1)
- TSPAN6 (tetraspanin 6)
- ZNF589 (zinc finger protein 589)
- MAST2 (microtubule associated serine/threonine kinase 2)
- ABCC2 (ATP binding cassette subfamily C member 2)
- TFB1M (transcription factor B1, mitochondrial)
- CBR3 (carbonyl reductase 3)
- PI15 (peptidase inhibitor 15)
- MYO19 (myosin XIX)
- PTCD2 (pentatricopeptide repeat domain 2)
- LOC122526780 (uncharacterized LOC122526780)
- NUDT9 (nudix hydrolase 9)
- TCFL5 (transcription factor like 5)
- KLHL9 (kelch like family member 9)
- NEIL3 (nei like DNA glycosylase 3)
- IVL (involucrin)
- PCBD1 (pterin-4 alpha-carbinolamine dehydratase 1)
- CHAF1B (chromatin assembly factor 1 subunit B)
- B3GNT4 (UDP-GlcNAc:betaGal beta-1,3-N-acetylglucosaminyltransferase 4)
- BARX2 (BARX homeobox 2)

Decreased expression (40):
CDC20, ZNF586, SLC7A5, GNAS, LDHD, CNDP2, CCNB2, ADI1, VDAC1, RPIA, ZMIZ1, COG7, PCCB, ANKRD10, PCNA, TLR4, NRIP1, ARID5B, FASTKD5, RNF167, MAPK13, CAB39, CD58, HSPBP1, PLEKHJ1,
NGRN, ABL1, STOM, PSTPIP2, ZNF134, TYW2, DECR2, GMPR, ZNF611, USP36, TRMT2B, MT2A, SKIL, RNF125, BUD23
